CLMP
Homo sapiens, Harmonizome dataset CM4AI KOLF21J CRISPRi Gene Perturbation Atlas

CXADR like membrane protein (NCBI Entrez Gene Database, 79827)

Set type: gene perturbation
Association: gene-gene perturbation associations by differential expression of gene A following perturbation of gene B
Measurement: gene expression by RNA-seq

Increased expression (223):
SLC4A9, ARPC5L, LCP2, KCNE4, LRRC56, PRAM1, WNT9B, OPN4, WFDC1, SFRP4, ERVFRD-1, CRIP1, H2BC7, PMP2, KISS1R, HYPK, CYS1, SP140L, ARHGDIG, PROKR1, S100A2, CSTL1, CD300A, SLC5A4, SLC16A13,
SLC5A2, ZNF503, USP25, LRRC8E, LARP4, PI15, IZUMO3, BSND, TLX2, GABRA4, GYPB, OXCT2, KCNE2, CCNE2, TTLL9, F2, S100A1, NPIPA7, SLC44A4, CYP26A1, ARRDC2, LRRC10B, MS4A18, PBOV1, TAL2,
GNAT2, SLC5A10, HAUS8, FAM221B, BAAT, BSN, PCDH1, TAS2R19, CD96, LOC124903233, IMPG1, GATA3, GATA5, MS4A5, COX8C, VCX3A, RBM44, TSPO2, C1QL3, MIA, ASB2, APOBEC3B, NFILZ, CHCT1, DEFB131B,
MARCHF9, HTD2, NIBAN3, TLE7, NFIC, ANKRD36B, BGN, PGF, LEF1, ACOT6, ACTL10, ISM2, ZNF597, SPDYE6, MS4A6E, TSSK6, MAMSTR, SIX1, HRH3, ACOT1, ZFP28, TFEC, OR2A14, TACSTD2, NPNT,
CXCL16, OR2AT4, TMEM231, CD48, IRF4, LTBP2, STKLD1, COL11A2, TPSB2, AKNAD1, HTR1E, CBX8, PCDHGA4, WNT7A, IL18, TEKT2, LRRK2, KLK15, PLET1, TMEM204, POF1B, MFSD6L, CASS4, PHOSPHO2, APOB,
CTF1, TSNAXIP1, RAB40A, GRIN1, KCNA6, MAN2A2, ZNF843, KLK7, MSMP, SLC36A3, CLUL1, SPATA16, KCNA2, MEIS2, MEPE, ACSS1, MB, RIIAD1, LGALS12, RBBP8NL, CSF1R, CRYBA1, TAPBPL, ZGLP1, GDPD5,
DAPL1, CISH, LYPD5, TCAP, FLRT3, CDH22, SIDT1, SMYD4, SPATA32, ZNF296, HTR4, GPAT2, CENPK, NKD2, SLC34A2, GPRC5A, GPR17, JMJD1C, ST8SIA4, C11orf86, EFEMP2, SCIN, KIF12, CD101, SNAI2,
HIGD1B, GRAP2, TSKS, ZMYND12, PTGS1, PRSS53, C21orf140, EIF4ENIF1, FAM47E, ABCA13, C2orf78, CSNK2A3, PRAP1, OIT3, FNDC3A, STK31, FGF10, CHRNB2, TCEAL9, ZNF626, LAS1L, GAS2L3, SCYL2, DYSF, FBLN2,
MTA2, TIGD7, ELOVL5, TANK, PPL, CEP70, CARD14, VIPR2, KLHDC7A, SORCS1, SCARB1, DDX23, NUSAP1, IWS1, MDM2, ATP23, MPV17, GFPT2, GPR173, KCNJ3, SPPL2B, USP19, EDARADD

Decreased expression (103):
TNFRSF10C, FGF11, NXT2, ZZEF1, CLMP, MTCP1, KIF2C, UBE3A, ECH1, ERMAP, PAPPA2, SETDB2, LANCL1, TMCO6, ZBTB18, SLC25A15, LRCH4, CCNDBP1, MAGEE1, VGF, LOC124902694, GPR157, H2AC21, AGAP4, CHRNA3,
ELFN1, SMIM10, EGR1, ETAA1, R3HCC1L, MANBAL, CCZ1, SLC66A3, CHST11, MUC3A, ARL17A, CASKIN2, NCEH1, VLDLR, ASIP, RAG1, IFT70A, GRAMD1C, ATP2B3, PLIN5, RAI2, TMOD4, ITPR3, ELF4, SCRG1,
PCDHA4, SMTNL1, CMKLR1, S1PR5, NGEF, SERTAD4, OPLAH, FABP6, ZNF112, WNT5B, PMS1, CBR3, AMDHD1, MAPK15, NBPF8, NUTM1, TIGD6, PCDHA11, SPMIP6, TNFRSF12A, CSDC2, PACRG, POPDC2, MYO15A, PHYHIPL,
MID2, PROKR2, RAC2, DNAAF3, SMCO2, KLHL26, LRRC39, IGFBP5, MSANTD7, PRLR, KDM4C, MAP1LC3A, ZNF211, CD81, FOXM1, IRS4, FIG4, ZNF267, RNF11, GTF2IRD2B, XKR5, CENPX, CHST1, CDKN1B, PLAUR,
GRM8, SLC26A5, ZNF45
